LJP006 HEPG2 24H-CGP-60474-0.37
Homo sapiens, Enrichr library LINCS L1000 Chem Pert

Set type: genes differentially expressed after treatment with a drug or compound
Resource: https://clue.io/

Up-regulated or higher (88):
- ADD3 (adducin 3)
- ALDH5A1 (aldehyde dehydrogenase 5 family member A1)
- AMFR (autocrine motility factor receptor)
- APOE (apolipoprotein E)
- AQP9 (aquaporin 9)
- ASAH1 (N-acylsphingosine amidohydrolase 1)
- ATP2B1 (ATPase plasma membrane Ca2+ transporting 1)
- BHLHE41 (basic helix-loop-helix family member e41)
- CCL18 (C-C motif chemokine ligand 18)
- CDH11 (cadherin 11)
- CEACAM6 (CEA cell adhesion molecule 6)
- CES1 (carboxylesterase 1)
- CLIC3 (CLIC family member 3)
- CLNS1A (chloride nucleotide-sensitive channel 1A)
- CNPY3 (canopy FGF signaling regulator 3)
- COL11A1 (collagen type XI alpha 1 chain)
- COL5A2 (collagen type V alpha 2 chain)
- COL6A3 (collagen type VI alpha 3 chain)
- CPVL (carboxypeptidase vitellogenic like)
- CRISP3 (cysteine rich secretory protein 3)
- CST3 (cystatin C)
- CTSV (cathepsin V)
- CXCL8 (C-X-C motif chemokine ligand 8)
- CYBA (cytochrome b-245 alpha chain)
- DIRAS3 (DIRAS family GTPase 3)
- DUSP10 (dual specificity phosphatase 10)
- ECHDC2 (enoyl-CoA hydratase domain containing 2)
- EGR1 (early growth response 1)
- ENC1 (ectodermal-neural cortex 1)
- ERBB4 (erb-b2 receptor tyrosine kinase 4)
- EXPH5 (exophilin 5)
- FBP1 (fructose-bisphosphatase 1)
- FCER1G (Fc epsilon receptor Ig)
- FOLH1 (folate hydrolase 1)
- FOSB (FosB proto-oncogene, AP-1 transcription factor subunit)
- FOSL1 (FOS like 1, AP-1 transcription factor subunit)
- GAD1 (glutamate decarboxylase 1)
- GALNT12 (polypeptide N-acetylgalactosaminyltransferase 12)
- GALNT7 (polypeptide N-acetylgalactosaminyltransferase 7)
- GM2A (ganglioside GM2 activator)
- GOLGA8H (golgin A8 family member H)
- GPM6A (glycoprotein M6A)
- GPNMB (glycoprotein nmb)
- HIP1 (huntingtin interacting protein 1)
- HLA-DMA (major histocompatibility complex, class II, DM alpha)
- IDS (iduronate 2-sulfatase)
- IFITM1 (interferon induced transmembrane protein 1)
- IGFBP3 (insulin like growth factor binding protein 3)
- IGFBP5 (insulin like growth factor binding protein 5)
- IGFBP7 (insulin like growth factor binding protein 7)
- IL2RG (interleukin 2 receptor subunit gamma)
- IL7R (interleukin 7 receptor)
- ISG15 (ISG15 ubiquitin like modifier)
- KCNMA1 (potassium calcium-activated channel subfamily M alpha 1)
- LDHB (lactate dehydrogenase B)
- LY75 (lymphocyte antigen 75)
- MAGEA12 (MAGE family member A12)
- MAGEA6 (MAGE family member A6)
- MAN2B2 (mannosidase alpha class 2B member 2)
- MMP12 (matrix metallopeptidase 12)
- NEBL (nebulette)
- PDK4 (pyruvate dehydrogenase kinase 4)
- PER2 (period circadian regulator 2)
- PER3 (period circadian regulator 3)
- PHLDA1 (pleckstrin homology like domain family A member 1)
- PHLDA2 (pleckstrin homology like domain family A member 2)
- PNMA8A (PNMA family member 8A)
- PPM1H (protein phosphatase, Mg2+/Mn2+ dependent 1H)
- QPRT (quinolinate phosphoribosyltransferase)
- RAB25 (RAB25, member RAS oncogene family)
- RCAN1 (regulator of calcineurin 1)
- RHOV (ras homolog family member V)
- SCD5 (stearoyl-CoA desaturase 5)
- SCPEP1 (serine carboxypeptidase 1)
- SEPTIN8 (septin 8)
- SH3BGRL (SH3 domain binding glutamate rich protein like)
- SLC39A8 (solute carrier family 39 member 8)
- SORD (sorbitol dehydrogenase)
- SPEN (spen family transcriptional repressor)
- SPINT2 (serine peptidase inhibitor, Kunitz type 2)
- STC1 (stanniocalcin 1)
- SYT1 (synaptotagmin 1)
- TFF3 (trefoil factor 3)
- THBS1 (thrombospondin 1)
- TREM1 (triggering receptor expressed on myeloid cells 1)
- TRIB2 (tribbles pseudokinase 2)
- TYROBP (transmembrane immune signaling adaptor TYROBP)
- VLDLR (very low density lipoprotein receptor)

Down-regulated or lower (73):
POU2AF1, ATP1B1, TNFRSF1A, LYZ, ISG20, TAX1BP3, IGKV4-1, CDC20, MSMO1, PACSIN2, BTBD3, PLK1, HMGCS1, GJA1, PSMC6, CALML5, PPP2R3C, TLE1, CCNB2, MYBPC1, IL32, LPAR6, DCK, ANXA3, DNAJB1,
JMJD6, UBE3C, XBP1, EAPP, DNAJA1, CSE1L, GNAS, CLTC, CHI3L1, LTF, PCNA, PARP2, NXN, ID1, CD24, ITGA6, CKS2, SPTSSA, TGFBR2, TUBA4A, TMEM97, DNAJA3, KRT14, S100A7, HSPA8,
TIMM9, PNP, YWHAE, SRP54, SLC16A3, JCHAIN, EZH2, CA2, SCGB1D2, ERBB2, SMAD1, DPYSL2, AKR1B10, HSPH1, USP6NL, GLRX, TXLNA, CCNA2, IDI1, TM4SF1, KHDRBS3, IGKV1-5, CEBPA
